Organism: Homo sapiens
Source: Harmonizome dataset LINCS L1000 CMAP CRISPR Knockout Consensus Signatures
Set type: gene perturbation
Association: gene-gene associations by differential expression of gene A following perturbation of gene B
Measurement: gene expression by L1000 assay

Increased expression (250):
S100A8, STK10, KRT6A, CSTA, LTF, STEAP1, MMP10, S100A9, CDK14, S100A2, S100A7, PI3, TXNDC9, RARRES2, MAL, CAV1, MMP1, CEACAM6, CD59, SDC1, ANXA3, LCN2, SCNN1A, LTB, SPRR1B,
FERMT1, KHDRBS3, LTA4H, BHLHE41, KRT5, DEFA4, CEP15, CD2, CSRP3, PUF60, SFRP4, SERPINB4, OLFM4, AHNAK2, CCN2, RARRES1, MNAT1, CAV2, RAD23B, KRT16, CD48, RGCC, SERPINB3, RCAN1, CASP1,
CRABP2, POLE2, HSD11B1, PCTP, HTR2B, PRPF4, ACTN1, CIAO3, CEACAM8, CD52, SLC1A1, ARG1, MMP8, MPO, FCN1, CLC, DLST, SMCO4, SLPI, MSLN, DDIT4, EREG, RAB38, OCRL, ESR1,
GSTZ1, NAT1, AEBP1, KRT15, WT1, ASRGL1, L1TD1, ELANE, PRG2, MREG, NCK1, KRCC1, MMP12, ITGB1BP1, G0S2, GSAP, MMP7, S100A12, DIPK1A, ASH2L, TADA2A, SERPINB9, MMP9, SERPINE2, CAMP,
TOR1A, DDHD2, KCNK1, DNTT, LRRC15, VOPP1, NR5A1, KLK6, PALLD, SELL, DLGAP5, SRSF6, ALDH3A1, RHCG, CADPS2, UGCG, DCK, COMP, SPINT2, CXCL9, CLCA2, DEFB1, SMC6, THY1, SIRT5,
IGFBP2, KRT14, LAPTM4B, PAK1, AKR1B1, SFPQ, BBOX1, KLK10, CCNA2, ZMIZ2, SLC5A6, PGLYRP1, ALDH5A1, SULF1, ADA, KRT6B, THBS1, TRIB2, TNFAIP8, TRIM16, BPI, DMTF1, ALDH3A2, SLC16A1, CYP4F3,
TBC1D8, MAT2B, ALG6, PIK3CD, ADH1C, DIAPH2, CLEC11A, SET, SLAMF7, LTBP2, FBN2, TAF15, MYB, PRTN3, ZFP36L1, GBA3, YWHAZ, ZNF423, EFEMP1, TUBA1A, UCHL1, IMPA2, MUC5AC, ALDH1A1, ADIRF,
AQP9, GNAQ, DSG3, EHHADH, PLPBP, KLK8, EIF4A3, GYPC, HPCAL1, CALML4, DNAJC7, RESF1, CD81, CRYL1, ENO2, BCAT1, MAGEH1, CYB561, ITM2C, COPS7A, SEPHS1, STAG3, SPARC, CTSK, SPRR1A,
ALDH2, RETN, POPDC3, TUBB2A, RFC3, BPGM, ACP6, HMGB3, SLC15A2, DERA, VRK1, XIC, EDEM1, GINS1, CDH1, TSPYL5, ITGA4, SRSF1, HPRT1, RLIG1, LCP2, ST3GAL6, DCUN1D4, ASNSD1, CXCL1,
MTPAP, IL2RG, MBOAT2, SEC14L2, WDHD1, ALDH1A3, UGT2B17, GDI2, TRIM38, ITGB4, NCAPG2, CLMN, GSTP1, SYNE3, ELF3, EAF2, BCL11B, MS4A1, IER3IP1, SLC44A4, ANGEL2, ARIH1, ESRP1, UBE2J1, ZNF204P

Decreased expression (249):
DLK1, RHOBTB3, TENT5A, RTN2, PEG3, MBOAT7, DHRS2, TCTA, GNAS, GPC3, TGFBR3, CHGB, HSPA1A, EEF1A2, PMP22, DYNLL1, RPS4Y1, DCLK1, IFI6, ISG15, HSPB8, PLK2, IFI44L, IFI44, ABAT,
HK2, MAF, LY6E, NEFM, MGLL, LMO2, CPE, DNAJA3, TMEM158, SNAP25, GRIA2, ACTC1, CTSA, SCRG1, AGT, TGFBI, STC1, CDKN2C, MAGEA3, ABHD3, SDC2, SEZ6L2, PLA2G2A, IER5, PDZRN3,
PLXND1, IFIT3, MLLT3, IFIT1, DKK1, BEX1, PHACTR2, ARHGEF40, EIF5A, USP6NL, RNF128, DPYSL3, COMT, MYBPC1, MAP7, OBSL1, LAMB1, APOB, APLP2, MN1, A2M, LGALS3BP, RGS5, SPATS2L, LGALS1,
CADM1, LAMP5, ADCY1, CHI3L2, TPPP3, ATP9A, PRAME, NRCAM, NID2, EPS8, MX2, SYNM, NCAM1, MT1M, AFP, NID1, ZNF83, ABCA8, DOCK9, SOBP, PCP4, HSPA6, PDGFD, TM4SF1, HLA-DQA1,
AHR, MRPS30, STX4, LOC283683, PLIN2, TSEN34, STMN2, PFDN4, CTNND2, LIMCH1, KANK1, TPD52L1, COL9A3, BSG, CRYAB, KLHDC8A, COL15A1, TRIB3, NDUFAF3, GSN, PLCB1, RTN1, HEY1, ATP1A2, SOX9,
GOLGA8A, ATP5F1E, PCSK1, PLXNB2, CPB1, AQP1, MX1, HSPE1, LCP1, XPNPEP1, KDM5D, NIBAN1, EIF1AY, RNASE1, ID2, LAMA2, CGA, PCOLCE, INHBB, TIMP1, SPINK1, GSTM3, PEG10, IFIT2, FAM13B,
SPOCK1, CNR1, SERPINB2, IGF2BP3, AHSG, TESC, IGFBP5, MAB21L1, CDC34, GDF15, SLC2A10, FZD2, TAC1, PRSS8, TNFRSF10B, NIT1, DUSP6, UFD1, RELN, DYNC1I1, CRABP1, FKBP4, RBFOX1, HSD17B2, FNDC3B,
DDR2, XYLT1, LSM5, ATP5ME, SCAND1, TGFB1, PAM, GOLGA8H, AMIGO2, H1-2, SPEN, SERPINA5, STC2, HOMER1, ENPP2, TMSB15A, PPP2R5E, ERBIN, INPP4B, SLN, PROM1, TPCN1, REV3L, IGSF1, ATP5IF1,
BCL2L2, GAP43, SNAP29, IL6, NOTCH2, MAB21L2, LDOC1, PAX6, COXFA4, SERPINA3, NEU1, TUBB2B, ERMP1, APOH, CALR, GADD45A, HIC2, F3, LMNA, FZD7, QKI, DNAJC12, NOTCH2NLA, EMC7, MRPL40,
NTRK2, CLIP3, NUPR1, F13A1, CLTA, EGR1, RABAC1, SMAD7, SLC75A1, SPHK1, MEOX2, KCNK3, MAN2A1, MAOA, PI4KA, ZEB2, SASH1, CD163, C1QB, DHDDS, MEIS2, KIF5B, PIEZO2, ZNF536

Set: RFK
riboflavin kinase. Riboflavin kinase (RFK; EC 2.7.1.26) is an essential enzyme that catalyzes the phosphorylation of riboflavin (vitamin B2) to form flavin mononucleotide (FMN), an obligatory step in vitamin B2 utilization and flavin cofactor synthesis (Karthikeyan et al., 2003 [PubMed 12623014]).[supplied by OMIM, Nov 2009] (NCBI Entrez Gene Database, 55312)
Link: https://ncbi.nlm.nih.gov/gene/55312
